# NPRL2

Organism: Homo sapiens
Source: Harmonizome dataset CM4AI KOLF21J CRISPRi Gene Perturbation Atlas
Set type: gene perturbation
Association: gene-gene perturbation associations by differential expression of gene A following perturbation of gene B
Measurement: gene expression by RNA-seq

nitrogen permease regulator-like 2 (S. cerevisiae).  (NCBI Entrez Gene Database, 10641)

Increased expression (249):
SCG2, ANGPTL7, AKR1B15, PTPN22, CLEC2A, SLC25A45, BPIFC, ZCCHC12, ANKRD34A, POSTN, CYP4F12, ADAMTSL5, NCKAP1L, OR1L8, ELOVL3, SLC23A3, TBC1D3L, DNAAF1, OR2J3, PDE7B, DMRTC1B, CEP295NL, MFAP5, C19orf67, FRMD1,
CD68, HEPACAM2, TTLL8, CD300LF, CCDC87, DHRS9, NPR3, AMIGO3, CD34, TSSK1B, MS4A12, ASCL1, RHCG, HES2, MYH7, GNG13, LONRF3, WNT8A, MISP, IL2RB, CYP26A1, HMX3, ACY3, MPP4, GALNT5,
PTCHD3, ACKR5, SCRT1, ACE2, MAG, NXPE4, CLDN2, SOAT2, DLK2, LTF, TLR8, BHLHA9, SLC45A2, CNTFR, ATP2B3, GSC, S100B, FOXI2, PLEK2, OR10AG1, ASIC3, TBX3, CCDC42, FPR2, IGFL2,
MYPN, CRB1, BDKRB2, SLC35G5, GPR151, PKD1L1, ACSL5, SMPX, COLEC10, SLC6A4, PARP3, FAM3D, TBX20, TSPAN1, SLC22A10, SYCP2, TMEM212, HLF, HRH4, SOX1, KLHDC7B, SPTBN5, WFDC8, AJM1, CLEC4C,
JAML, MAB21L1, SEPTIN12, LIME1, KISS1, ADRB3, IL21R, KLF1, LRRC46, KRTAP5-11, CH25H, SLURP2, GP2, AGXT2, GK3, KLHL1, AQP6, TEX12, SPEF1, POU4F3, GPR149, GAS2L2, ADAM18, ETV3L, SLC18A1,
GOLGA8K, OR52N5, CFH, TSPAN19, SLN, CRYBA1, HTR1B, PEAK3, MYMK, H3-7, SH2D1A, CLEC1A, NYX, ERLN, ERICH3, PCDHGB1, LPO, TRPM5, PGM5, ACKR1, ADAM29, ADAM20, ADRA1B, TMPRSS13, TMOD4,
MSLN, PTCRA, AQP10, APOL1, GALNT15, DNAJC22, ANGPTL6, POPDC2, APOD, TIGIT, OR6X1, OR51I2, PDIA2, GPRC5A, MAGEA11, MAGEB17, HSPB9, ANGPTL5, IL12A, GPAT3, ATP6V0B, CXXC5, DNAH1, CD27, ELF3,
TLCD4, KIAA0930, YIF1A, RASL11A, IP6K1, PPP1CA, SNAP47, CCR5AS, LGR6, BICRAL, UPK1A, EOLA1, ERVMER34-1, PIK3AP1, BNIP3, ZFC3H1, MAP4K3, DCXR, DUSP22, COPZ1, UBL7, EXOSC5, BIRC5, RLF, SLC22A13,
PRR22, XRN2, KCNAB2, AARS1, GPR173, HSPBP1, C19orf25, CYP2S1, LPIN1, PKMYT1, TAMALIN, KLF13, TAF7, MDP1, BTC, ZDHHC15, STC2, ULK2, CALHM2, SLITRK1, FZD5, CDC6, GBA3, TMEM225B, COA6,
C6orf118, LMO2, HMCN1, SHISAL2A, VASN, PCDHB12, ACTR3B, ZFP41, SAP30BP, TDG, NUDC, TRMT6, VTI1B, SPRY4, SSH2, SPTSSA, DTYMK, CLC, IP6K2, RHBG, CILK1, EPC1, AKR7A2, MRPS12

Decreased expression (117):
- USP35 (ubiquitin specific peptidase 35)
- APOBEC3H (apolipoprotein B mRNA editing enzyme catalytic subunit 3H)
- PECAM1 (platelet and endothelial cell adhesion molecule 1)
- FAM221B (family with sequence similarity 221 member B)
- MAGIX (MAGI family member, X-linked)
- TSHZ1 (teashirt zinc finger homeobox 1)
- SUSD2 (sushi domain containing 2)
- SCPEP1 (serine carboxypeptidase 1)
- IER5L (immediate early response 5 like)
- RPA4 (replication protein A4)
- EBF2 (EBF transcription factor 2)
- GAL3ST2 (galactose-3-O-sulfotransferase 2)
- CTNNA3 (catenin alpha 3)
- GFAP (glial fibrillary acidic protein)
- SLC16A6 (solute carrier family 16 member 6)
- FAM107A (family with sequence similarity 107 member A)
- HAL (histidine ammonia-lyase)
- SAMD15 (sterile alpha motif domain containing 15)
- APOBEC4 (apolipoprotein B mRNA editing enzyme catalytic polypeptide like 4)
- C10orf67 (chromosome 10 open reading frame 67)
- ZC3H11C (zinc finger CCCH-type containing 11C)
- PCDHA6 (protocadherin alpha 6)
- DUXB (double homeobox B)
- CYP2E1 (cytochrome P450 family 2 subfamily E member 1)
- RASSF10 (Ras association domain family member 10)
- LRRC55 (leucine rich repeat containing 55)
- UCP3 (uncoupling protein 3)
- CEBPE (CCAAT enhancer binding protein epsilon)
- CLEC18B (C-type lectin domain family 18 member B)
- LRRN4 (leucine rich repeat neuronal 4)
- SCNN1B (sodium channel epithelial 1 subunit beta)
- LHX8 (LIM homeobox 8)
- PFN4 (profilin family member 4)
- SORBS2 (sorbin and SH3 domain containing 2)
- TPPP2 (tubulin polymerization promoting protein family member 2)
- CHRNA6 (cholinergic receptor nicotinic alpha 6 subunit)
- HCRT (hypocretin neuropeptide precursor)
- MSMP (microseminoprotein, prostate associated)
- LAMB2 (laminin subunit beta 2)
- LOXHD1 (lipoxygenase homology PLAT domains 1)
- HPX (hemopexin)
- HEMK1 (HemK methyltransferase 1, mitochondrial release factors N(5)-glutamine)
- SMARCA2 (SWI/SNF related BAF chromatin remodeling complex subunit ATPase 2)
- EAPP (E2F associated phosphoprotein)
- DCDC1 (doublecortin domain containing 1)
- FAM199X (family with sequence similarity 199, X-linked)
- FSTL1 (follistatin like 1)
- CAPN3 (calpain 3)
- CEP131 (centrosomal protein 131)
- PCSK1 (proprotein convertase subtilisin/kexin type 1)
- C6orf141 (chromosome 6 open reading frame 141)
- CDYL2 (chromodomain Y like 2)
- DNAJC5 (DnaJ heat shock protein family (Hsp40) member C5)
- ZCCHC9 (zinc finger CCHC-type containing 9)
- TBCCD1 (TBCC domain containing 1)
- ZNF337 (zinc finger protein 337)
- MAPK8IP3 (mitogen-activated protein kinase 8 interacting protein 3)
- SANBR (SANT and BTB domain regulator of CSR)
- FAM184B (family with sequence similarity 184 member B)
- DNAH12 (dynein axonemal heavy chain 12)
- C1QL3 (complement C1q like 3)
- TP53TG5 (TP53 target 5)
- SLC46A1 (solute carrier family 46 member 1)
- P2RX7 (purinergic receptor P2X 7)
- RAG2 (recombination activating 2)
- UPRT (uracil phosphoribosyltransferase homolog)
- SMC2 (structural maintenance of chromosomes 2)
- CALY (calcyon neuron specific vesicular protein)
- TINCR (TINCR ubiquitin domain containing)
- ARMCX6 (armadillo repeat containing X-linked 6)
- MYBL2 (MYB proto-oncogene like 2)
- ANO8 (anoctamin 8)
- AGBL1 (AGBL carboxypeptidase 1)
- ATP13A2 (ATPase cation transporting 13A2)
- PTBP3 (polypyrimidine tract binding protein 3)
- CLUL1 (clusterin like 1)
- MYO6 (myosin VI)
- PSMG3 (proteasome assembly chaperone 3)
- HDAC8 (histone deacetylase 8)
- PERP (p53 apoptosis effector related to PMP22)
- DHRS13 (dehydrogenase/reductase 13)
- FAM161B (FAM161 centrosomal protein B)
- JCAD (junctional cadherin 5 associated)
- GNB5 (G protein subunit beta 5)
- HSD3B7 (hydroxy-delta-5-steroid dehydrogenase, 3 beta- and steroid delta-isomerase 7)
- SLC39A9 (solute carrier family 39 member 9)
- POLL (DNA polymerase lambda)
- SPRED1 (sprouty related EVH1 domain containing 1)
- RPL37A (ribosomal protein L37a)
- MYO18B (myosin XVIIIB)
- WASHC2C (WASH complex subunit 2C)
- CARNMT1 (carnosine N-methyltransferase 1)
- ARHGEF39 (Rho guanine nucleotide exchange factor 39)
- SLC29A3 (solute carrier family 29 member 3)
- FIRRM (FIGNL1 interacting regulator of recombination and mitosis)
- IFNAR2 (interferon alpha and beta receptor subunit 2)
- RPP14 (ribonuclease P/MRP subunit p14)
- PABIR3 (PABIR family member 3)
- CARD14 (caspase recruitment domain family member 14)
- MTMR7 (myotubularin related protein 7)
- TMEM132B (transmembrane protein 132B)
- GPR160 (G protein-coupled receptor 160)
- NFKBID (NFKB inhibitor delta)
- TRMT10A (tRNA methyltransferase 10A)
- PRCP (prolylcarboxypeptidase)
- SNRPD2 (small nuclear ribonucleoprotein D2 polypeptide)
- CHURC1 (churchill domain containing 1)
- RPS11 (ribosomal protein S11)
- ELOVL5 (ELOVL fatty acid elongase 5)
- B4GALT3 (beta-1,4-galactosyltransferase 3)
- KIRREL3 (kirre like nephrin family adhesion molecule 3)
- ATXN2 (ataxin 2)
- PRKG1 (protein kinase cGMP-dependent 1)
- PTPN21 (protein tyrosine phosphatase non-receptor type 21)
- FILIP1L (filamin A interacting protein 1 like)
- C14orf39 (chromosome 14 open reading frame 39)
- ST6GALNAC3 (ST6 N-acetylgalactosaminide alpha-2,6-sialyltransferase 3)
